Organism: Homo sapiens
Source: Enrichr library LINCS L1000 Chem Pert
Set type: genes differentially expressed after treatment with a drug or compound
Resource: https://clue.io/

Up-regulated or higher (34):
ABL1, ALDH1A1, ARL4C, ASS1, CDKN1C, CFD, DKK1, DRC9, EFEMP1, ENPP2, EPHB2, FBLN1, FMO3, GRB10, IGF2BP3, IGHD, KRT19, MDK, MECOM, MOK, PLAT, PTGES, RARRES1, S100A2, SCNN1A,
SFN, SH3BP4, SORD, SPINK1, TBL1X, TBX2, TGM2, VEGFA, VNN1

Down-regulated or lower (26):
- MLLT11 (MLLT11 transcription factor 7 cofactor)
- MTDH (metadherin)
- SPARC (secreted protein acidic and cysteine rich)
- SDC2 (syndecan 2)
- COL15A1 (collagen type XV alpha 1 chain)
- LAPTM4B (lysosomal protein transmembrane 4 beta)
- GNA15 (G protein subunit alpha 15)
- TNC (tenascin C)
- LMO3 (LIM domain only 3)
- CA2 (carbonic anhydrase 2)
- PCDH9 (protocadherin 9)
- MAP7 (microtubule associated protein 7)
- H4C3 (H4 clustered histone 3)
- CPM (carboxypeptidase M)
- SPP1 (secreted phosphoprotein 1)
- CDC25A (cell division cycle 25A)
- IL32 (interleukin 32)
- CCND1 (cyclin D1)
- ADO (2-aminoethanethiol dioxygenase)
- ITM2A (integral membrane protein 2A)
- THBS1 (thrombospondin 1)
- MMP9 (matrix metallopeptidase 9)
- MPO (myeloperoxidase)
- SIRPA (signal regulatory protein alpha)
- CPE (carboxypeptidase E)
- H2AC6 (H2A clustered histone 6)

Gene set: LJP005 MDAMB231 3H-torin-2-0.12
